LJP005 MCF7 24H-CYT387-10
Homo sapiens, Enrichr library LINCS L1000 Chem Pert

Set type: genes differentially expressed after treatment with a drug or compound
Resource: https://clue.io/

Up-regulated or higher (31):
- AGR2 (anterior gradient 2, protein disulphide isomerase family member)
- AKR1B10 (aldo-keto reductase family 1 member B10)
- ALDH3A1 (aldehyde dehydrogenase 3 family member A1)
- ATP1B1 (ATPase Na+/K+ transporting subunit beta 1)
- BPIFA1 (BPI fold containing family A member 1)
- CCN2 (cellular communication network factor 2)
- CEMIP2 (cell migration inducing hyaluronidase 2)
- COLEC12 (collectin subfamily member 12)
- CYTIP (cytohesin 1 interacting protein)
- DKK1 (dickkopf Wnt signaling pathway inhibitor 1)
- FBN2 (fibrillin 2)
- FCGBP (Fc gamma binding protein)
- FST (follistatin)
- GFUS (GDP-L-fucose synthase)
- ID1 (inhibitor of DNA binding 1)
- IER3 (immediate early response 3)
- IGF1R (insulin like growth factor 1 receptor)
- ITGA6 (integrin subunit alpha 6)
- KRT18 (keratin 18)
- LPCAT4 (lysophosphatidylcholine acyltransferase 4)
- MXRA5 (matrix remodeling associated 5)
- P4HTM (prolyl 4-hydroxylase, transmembrane)
- PCSK6 (proprotein convertase subtilisin/kexin type 6)
- PDZK1IP1 (PDZK1 interacting protein 1)
- RAP1GAP (RAP1 GTPase activating protein)
- RBP4 (retinol binding protein 4)
- RFX5 (regulatory factor X5)
- RRAGD (Ras related GTP binding D)
- SPAG4 (sperm associated antigen 4)
- TPD52 (tumor protein D52)
- TSKU (tsukushi, small leucine rich proteoglycan)

Down-regulated or lower (35):
TPX2, TRMT5, PSIP1, MED21, C14orf132, NUSAP1, PCNA, LMO3, HMGB2, WNT5A, NEK2, CDK1, ADI1, TYMS, SH3BGRL, H2AX, TLR4, YKT6, CD81, CENPU, ASPM, TOP2A, RRM2, STMN1, TMPO,
C2CD5, H2AZ2, S100A8, ENPP2, PLK1, CENPA, RAC2, CCNA2, CENPF, PCLAF
